Organism: Homo sapiens
Source: Harmonizome dataset Tahoe Therapeutics Tahoe 100M Perturbation Atlas
Set type: drug perturbation
Association: gene-drug perturbation associations by differential expression of gene following drug perturbation
Measurement: gene expression by RNA-seq

Increased expression (100):
- HSP90AA1 (heat shock protein 90 alpha family class A member 1)
- MYH9 (myosin heavy chain 9)
- GBE1 (1,4-alpha-glucan branching enzyme 1)
- HIVEP2 (HIVEP zinc finger 2)
- GAPDH (glyceraldehyde-3-phosphate dehydrogenase)
- HSP90AB1 (heat shock protein 90 alpha family class B member 1)
- PPP1R15A (protein phosphatase 1 regulatory subunit 15A)
- FHIP1A (FHF complex subunit HOOK interacting protein 1A)
- ECT2 (epithelial cell transforming 2)
- NFKB1 (nuclear factor kappa B subunit 1)
- SMAD3 (SMAD family member 3)
- FNDC3B (fibronectin type III domain containing 3B)
- SNX9 (sorting nexin 9)
- TJP1 (tight junction protein 1)
- SPAG9 (sperm associated antigen 9)
- GOLGB1 (golgin B1)
- EEF1A1 (eukaryotic translation elongation factor 1 alpha 1)
- APLP2 (amyloid beta precursor like protein 2)
- NRIP1 (nuclear receptor interacting protein 1)
- ASPH (aspartate beta-hydroxylase)
- EEF2 (eukaryotic translation elongation factor 2)
- NEDD4L (NEDD4 like E3 ubiquitin protein ligase)
- SET (SET nuclear proto-oncogene)
- RPS2 (ribosomal protein S2)
- WWC1 (WW and C2 domain containing 1)
- YBX1 (Y-box binding protein 1)
- GOLGA4 (golgin A4)
- ARIH1 (ariadne RBR E3 ubiquitin protein ligase 1)
- FTH1 (ferritin heavy chain 1)
- HNRNPA2B1 (heterogeneous nuclear ribonucleoprotein A2/B1)
- SPTAN1 (spectrin alpha, non-erythrocytic 1)
- ZSWIM6 (zinc finger SWIM-type containing 6)
- RPL3 (ribosomal protein L3)
- HSPA8 (heat shock protein family A (Hsp70) member 8)
- DIAPH1 (diaphanous related formin 1)
- ABTB2 (ankyrin repeat and BTB domain containing 2)
- FXR1 (FMR1 autosomal homolog 1)
- HNRNPC (heterogeneous nuclear ribonucleoprotein C)
- HELZ (helicase with zinc finger)
- RPS12 (ribosomal protein S12)
- TPM3 (tropomyosin 3)
- NPM1 (nucleophosmin 1)
- ANKRD33B (ankyrin repeat domain 33B)
- ZNF292 (zinc finger protein 292)
- APP (amyloid beta precursor protein)
- RUNX1 (RUNX family transcription factor 1)
- SGMS2 (sphingomyelin synthase 2)
- NCEH1 (neutral cholesterol ester hydrolase 1)
- PRRC2C (proline rich coiled-coil 2C)
- TXNRD1 (thioredoxin reductase 1)
- PCBP2 (poly(rC) binding protein 2)
- CTNNB1 (catenin beta 1)
- EPB41L2 (erythrocyte membrane protein band 4.1 like 2)
- RYBP (RING1 and YY1 binding protein)
- CCNL1 (cyclin L1)
- OSBPL8 (oxysterol binding protein like 8)
- BIRC3 (baculoviral IAP repeat containing 3)
- DHX9 (DExH-box helicase 9)
- KMT2E (lysine methyltransferase 2E (inactive))
- PCSK5 (proprotein convertase subtilisin/kexin type 5)
- MPRIP (myosin phosphatase Rho interacting protein)
- BHLHE40 (basic helix-loop-helix family member e40)
- KTN1 (kinectin 1)
- PKM (pyruvate kinase M1/2)
- CRIM1 (cysteine rich transmembrane BMP regulator 1)
- KDM6A (lysine demethylase 6A)
- BNIP3L (BCL2 interacting protein 3 like)
- IRF1 (interferon regulatory factor 1)
- ADAM9 (ADAM metallopeptidase domain 9)
- FAM120A (family with sequence similarity 120 member A)
- TRIO (trio Rho guanine nucleotide exchange factor)
- EIF4G2 (eukaryotic translation initiation factor 4 gamma 2)
- PPP2R2A (protein phosphatase 2 regulatory subunit Balpha)
- DNAJC5 (DnaJ heat shock protein family (Hsp40) member C5)
- BRD2 (bromodomain containing 2)
- RND3 (Rho family GTPase 3)
- HSP90B1 (heat shock protein 90 beta family member 1)
- SIK3 (SIK family kinase 3)
- TMTC2 (transmembrane O-mannosyltransferase targeting cadherins 2)
- CLTC (clathrin heavy chain)
- SMC1A (structural maintenance of chromosomes 1A)
- HNRNPA1 (heterogeneous nuclear ribonucleoprotein A1)
- VMP1 (vacuole membrane protein 1)
- DYRK1A (dual specificity tyrosine phosphorylation regulated kinase 1A)
- EXT1 (exostosin glycosyltransferase 1)
- NR1D2 (nuclear receptor subfamily 1 group D member 2)
- NFKBIA (NFKB inhibitor alpha)
- RAB3IP (RAB3A interacting protein)
- CENPF (centromere protein F)
- TNIP1 (TNFAIP3 interacting protein 1)
- DSPP (dentin sialophosphoprotein)
- PUM1 (pumilio RNA binding family member 1)
- RPL12 (ribosomal protein L12)
- ANO6 (anoctamin 6)
- RACK1 (receptor for activated C kinase 1)
- FOSL1 (FOS like 1, AP-1 transcription factor subunit)
- INTS6 (integrator complex subunit 6)
- SQSTM1 (sequestosome 1)
- ATP11B (ATPase phospholipid transporting 11B (putative))
- TUSC3 (tumor suppressor candidate 3)

Decreased expression (100):
- TMSB10 (thymosin beta 10)
- RHEX (regulator of hemoglobinization and erythroid cell expansion)
- ZBTB20 (zinc finger and BTB domain containing 20)
- BICD1 (BICD cargo adaptor 1)
- HSPA5 (heat shock protein family A (Hsp70) member 5)
- AHNAK (AHNAK nucleoprotein)
- IGFBP3 (insulin like growth factor binding protein 3)
- TPT1 (tumor protein, translationally-controlled 1)
- DLC1 (DLC1 Rho GTPase activating protein)
- DSCAML1 (DS cell adhesion molecule like 1)
- LIMCH1 (LIM and calponin homology domains 1)
- DCBLD2 (discoidin, CUB and LCCL domain containing 2)
- MT2A (metallothionein 2A)
- MAML2 (mastermind like transcriptional coactivator 2)
- CCND1 (cyclin D1)
- LDHA (lactate dehydrogenase A)
- PHLDB2 (pleckstrin homology like domain family B member 2)
- PTMA (prothymosin alpha)
- RBMS3 (RNA binding motif single stranded interacting protein 3)
- HMGA1 (high mobility group AT-hook 1)
- ABCC3 (ATP binding cassette subfamily C member 3)
- GULP1 (GULP PTB domain containing engulfment adaptor 1)
- PCED1B (PC-esterase domain containing 1B)
- VCAN (versican)
- POU5F1 (POU class 5 homeobox 1)
- NUCKS1 (nuclear casein kinase and cyclin dependent kinase substrate 1)
- GCC2 (GRIP and coiled-coil domain containing 2)
- ANKRD10 (ankyrin repeat domain 10)
- RAD51B (RAD51 paralog B)
- NDUFAF2 (NADH:ubiquinone oxidoreductase complex assembly factor 2)
- PTPRF (protein tyrosine phosphatase receptor type F)
- ARHGEF28 (Rho guanine nucleotide exchange factor 28)
- KRT7 (keratin 7)
- MINDY2 (MINDY lysine 48 deubiquitinase 2)
- ZFHX3 (zinc finger homeobox 3)
- KAZN (kazrin, periplakin interacting protein)
- ZMYND8 (zinc finger MYND-type containing 8)
- ADAMTS9 (ADAM metallopeptidase with thrombospondin type 1 motif 9)
- ARHGEF10 (Rho guanine nucleotide exchange factor 10)
- ATG7 (autophagy related 7)
- RPL35A (ribosomal protein L35a)
- F3 (coagulation factor III, tissue factor)
- UBE2D2 (ubiquitin conjugating enzyme E2 D2)
- MGLL (monoglyceride lipase)
- ZNF609 (zinc finger protein 609)
- PAX8 (paired box 8)
- AHNAK2 (AHNAK nucleoprotein 2)
- THOC2 (THO complex subunit 2)
- BRIP1 (BRCA1 interacting DNA helicase 1)
- OXR1 (oxidation resistance 1)
- NSRP1 (nuclear speckle splicing regulatory protein 1)
- KRT19 (keratin 19)
- DOCK4 (dedicator of cytokinesis 4)
- MT1X (metallothionein 1X)
- UACA (uveal autoantigen with coiled-coil domains and ankyrin repeats)
- HMGA2 (high mobility group AT-hook 2)
- GLIS3 (GLIS family zinc finger 3)
- WSB1 (WD repeat and SOCS box containing 1)
- S100A6 (S100 calcium binding protein A6)
- GTF2IRD1 (GTF2I repeat domain containing 1)
- PLEKHA1 (pleckstrin homology domain containing A1)
- EPB41L1 (erythrocyte membrane protein band 4.1 like 1)
- RNF213 (ring finger protein 213)
- LITAF (lipopolysaccharide induced TNF factor)
- RPS6KA2 (ribosomal protein S6 kinase A2)
- EGFR (epidermal growth factor receptor)
- ENO1 (enolase 1)
- ACTG1 (actin gamma 1)
- TPM4 (tropomyosin 4)
- RNASET2 (ribonuclease T2)
- CLDN1 (claudin 1)
- MYL12A (myosin light chain 12A)
- SSH2 (slingshot protein phosphatase 2)
- TCF12 (transcription factor 12)
- FRAS1 (Fraser extracellular matrix complex subunit 1)
- SLC25A36 (solute carrier family 25 member 36)
- TNS3 (tensin 3)
- FOXP1 (forkhead box P1)
- TNRC6B (trinucleotide repeat containing adaptor 6B)
- NDRG1 (N-myc downstream regulated 1)
- TMSB4X (thymosin beta 4 X-linked)
- DAPK1 (death associated protein kinase 1)
- ANXA3 (annexin A3)
- GNPDA1 (glucosamine-6-phosphate deaminase 1)
- PALM2AKAP2 (PALM2 and AKAP2 fusion)
- H1-0 (H1.0 linker histone)
- EXOC4 (exocyst complex component 4)
- COA1 (cytochrome c oxidase assembly factor 1)
- SHANK2 (SH3 and multiple ankyrin repeat domains 2)
- N4BP2L2 (NEDD4 binding protein 2 like 2)
- ATRX (ATRX chromatin remodeler)
- S100A4 (S100 calcium binding protein A4)
- CDK12 (cyclin dependent kinase 12)
- DNM3 (dynamin 3)
- MKI67 (marker of proliferation Ki-67)
- APOL1 (apolipoprotein L1)
- ENOSF1 (enolase superfamily member 1)
- GNAS (GNAS complex locus)
- PRR11 (proline rich 11)
- TNIK (TRAF2 and NCK interacting kinase)

Set: MK-3903_HEC-1-A
MK-3903 perturbation in HEC-1-A cell line (Tahoe Therapeutics)
